Gene list: LJP005 BT20 3H-CGP-60474-0.37
Species: Homo sapiens
Database: Enrichr library LINCS L1000 Chem Pert
Set type: genes differentially expressed after treatment with a drug or compound
Resource: https://clue.io/

Up-regulated or higher (36):
- CXCL5 (C-X-C motif chemokine ligand 5)
- NT5E (5'-nucleotidase ecto)
- STEAP1 (STEAP family member 1)
- ALCAM (activated leukocyte cell adhesion molecule)
- IFI6 (interferon alpha inducible protein 6)
- VIM (vimentin)
- NEFL (neurofilament light chain)
- LEPR (leptin receptor)
- COL3A1 (collagen type III alpha 1 chain)
- TSPAN8 (tetraspanin 8)
- ENO2 (enolase 2)
- LUM (lumican)
- CRLF1 (cytokine receptor like factor 1)
- CEP15 (centrosomal protein 15)
- COL1A2 (collagen type I alpha 2 chain)
- SLC4A4 (solute carrier family 4 member 4)
- PLAC8 (placenta associated 8)
- TUSC3 (tumor suppressor candidate 3)
- PLS3 (plastin 3)
- BCHE (butyrylcholinesterase)
- PAM (peptidylglycine alpha-amidating monooxygenase)
- COXFA4L2 (cytochrome c oxidase hypoxia associated subunit FA4L2)
- FAM162A (family with sequence similarity 162 member A)
- COL6A3 (collagen type VI alpha 3 chain)
- POSTN (periostin)
- RUBCNL (rubicon like autophagy enhancer)
- HAPLN1 (hyaluronan and proteoglycan link protein 1)
- CTDSPL (CTD small phosphatase like)
- WIF1 (Wnt inhibitory factor 1)
- MDFIC (MyoD family inhibitor domain containing)
- PAPSS1 (3'-phosphoadenosine 5'-phosphosulfate synthase 1)
- PDIA5 (protein disulfide isomerase family A member 5)
- COL5A2 (collagen type V alpha 2 chain)
- FKBP11 (FKBP prolyl isomerase 11)
- TSPAN13 (tetraspanin 13)
- SH3YL1 (SH3 and SYLF domain containing 1)

Down-regulated or lower (63):
ADM, ADO, AURKA, BAMBI, CCNE2, CDC25A, CDKN1C, CHIC2, CITED2, DDIT4, DNAJB1, DUSP4, EGR2, EIF5, F2RL1, FOSL1, FZD7, GADD45A, GADD45B, GATA3, GATA6, GPRC5A, H2AX, HES1, HSPA6,
IER2, IER3, IER5, JMJD6, JUNB, KLF10, KRT6B, LRIF1, MAFB, MAFF, MCL1, MED17, MEIS2, MYC, NFIL3, NGDN, NR4A2, NRIP1, NUP98, PFKFB3, PHLDA2, PIK3C2B, PLK2, RBM15, RBM7,
RPP38, SCGB1D2, SGK1, SIK1, SOCS6, TBCC, TCN1, TFAP2A, TFAP2C, TIPARP, ZFAND5, ZFP36, ZNF274
